Epirubicin (hydrochloride)_HOP62
Homo sapiens, Harmonizome dataset Tahoe Therapeutics Tahoe 100M Perturbation Atlas

Epirubicin (hydrochloride) perturbation in HOP62 cell line (Tahoe Therapeutics)

Set type: drug perturbation
Association: gene-drug perturbation associations by differential expression of gene following drug perturbation
Measurement: gene expression by RNA-seq

Increased expression (100):
- GAPDH (glyceraldehyde-3-phosphate dehydrogenase)
- HSP90AA1 (heat shock protein 90 alpha family class A member 1)
- VCL (vinculin)
- HSPA8 (heat shock protein family A (Hsp70) member 8)
- FLNA (filamin A)
- RPS2 (ribosomal protein S2)
- EEF1A1 (eukaryotic translation elongation factor 1 alpha 1)
- DCBLD2 (discoidin, CUB and LCCL domain containing 2)
- RPS6 (ribosomal protein S6)
- RPL4 (ribosomal protein L4)
- MT2A (metallothionein 2A)
- RPS12 (ribosomal protein S12)
- HNRNPA2B1 (heterogeneous nuclear ribonucleoprotein A2/B1)
- NPM1 (nucleophosmin 1)
- HSP90AB1 (heat shock protein 90 alpha family class B member 1)
- FTH1 (ferritin heavy chain 1)
- RPS8 (ribosomal protein S8)
- TPI1 (triosephosphate isomerase 1)
- RPL37A (ribosomal protein L37a)
- RPL12 (ribosomal protein L12)
- RPL26 (ribosomal protein L26)
- RPS17 (ribosomal protein S17)
- RPS19 (ribosomal protein S19)
- EGR1 (early growth response 1)
- NFE2L1 (NFE2 like bZIP transcription factor 1)
- RPLP2 (ribosomal protein lateral stalk subunit P2)
- RPS3 (ribosomal protein S3)
- PDLIM5 (PDZ and LIM domain 5)
- TIMP1 (TIMP metallopeptidase inhibitor 1)
- SLIT2 (slit guidance ligand 2)
- PGAM4 (phosphoglycerate mutase family member 4)
- RACK1 (receptor for activated C kinase 1)
- WWOX (WW domain containing oxidoreductase)
- EIF1 (eukaryotic translation initiation factor 1)
- RPS16 (ribosomal protein S16)
- ZSWIM6 (zinc finger SWIM-type containing 6)
- NABP1 (nucleic acid binding protein 1)
- SHISA5 (shisa family member 5)
- RPL32 (ribosomal protein L32)
- SLC25A51 (solute carrier family 25 member 51)
- ABTB2 (ankyrin repeat and BTB domain containing 2)
- HMGB2 (high mobility group box 2)
- CAPRIN2 (caprin family member 2)
- CLIC4 (CLIC family member 4)
- SEMA7A (semaphorin 7A (JohnMiltonHagen blood group))
- LOC112694756 (uncharaterized LOC112694756)
- EEF1G (eukaryotic translation elongation factor 1 gamma)
- KPNA4 (karyopherin subunit alpha 4)
- PALLD (palladin, cytoskeletal associated protein)
- CALM2 (calmodulin 2)
- BICD1 (BICD cargo adaptor 1)
- SIPA1L1 (signal induced proliferation associated 1 like 1)
- RPL27 (ribosomal protein L27)
- RPL9 (ribosomal protein L9)
- H1-4 (H1.4 linker histone, cluster member)
- RPS27A (ribosomal protein S27a)
- NECTIN2 (nectin cell adhesion molecule 2)
- EIF4G2 (eukaryotic translation initiation factor 4 gamma 2)
- RPL28 (ribosomal protein L28)
- PODXL (podocalyxin like)
- RPL11 (ribosomal protein L11)
- DLGAP4 (DLG associated protein 4)
- FTL (ferritin light chain)
- IPO9 (importin 9)
- LRMDA (leucine rich melanocyte differentiation associated)
- IPO7 (importin 7)
- PLAUR (plasminogen activator, urokinase receptor)
- STAT1 (signal transducer and activator of transcription 1)
- POLR2A (RNA polymerase II subunit A)
- PPP1R15A (protein phosphatase 1 regulatory subunit 15A)
- RPL34 (ribosomal protein L34)
- HMGN2 (high mobility group nucleosomal binding domain 2)
- RCOR1 (REST corepressor 1)
- DNAJA1 (DnaJ heat shock protein family (Hsp40) member A1)
- DDX5 (DEAD-box helicase 5)
- RPL13A (ribosomal protein L13a)
- RPL14 (ribosomal protein L14)
- MPRIP (myosin phosphatase Rho interacting protein)
- EIF4H (eukaryotic translation initiation factor 4H)
- TOP1 (DNA topoisomerase I)
- BZW1 (basic leucine zipper and W2 domains 1)
- SPIDR (scaffold protein involved in DNA repair)
- ANKUB1 (ankyrin repeat and ubiquitin domain containing 1)
- NR1D1 (nuclear receptor subfamily 1 group D member 1)
- THBS1 (thrombospondin 1)
- PNN (pinin, desmosome associated protein)
- RPL17-C18orf32 (RPL17-C18orf32 readthrough)
- FHL2 (four and a half LIM domains 2)
- TTC23L (tetratricopeptide repeat domain 23 like)
- SLC20A1 (solute carrier family 20 member 1)
- TUBB4B (tubulin beta 4B class IVb)
- KDM5C (lysine demethylase 5C)
- BHLHE40 (basic helix-loop-helix family member e40)
- TMA7 (translation machinery associated 7 homolog)
- ATP5F1E (ATP synthase F1 subunit epsilon)
- NAP1L1 (nucleosome assembly protein 1 like 1)
- DGKI (diacylglycerol kinase iota)
- EIF3I (eukaryotic translation initiation factor 3 subunit I)
- MCTP1 (multiple C2 and transmembrane domain containing 1)
- RPS10 (ribosomal protein S10)

Decreased expression (100):
- FN1 (fibronectin 1)
- VIM (vimentin)
- SERPINE1 (serpin family E member 1)
- IGF2 (insulin like growth factor 2)
- NDRG1 (N-myc downstream regulated 1)
- HSP90B1 (heat shock protein 90 beta family member 1)
- SIPA1L3 (signal induced proliferation associated 1 like 3)
- P4HA1 (prolyl 4-hydroxylase subunit alpha 1)
- CXCL8 (C-X-C motif chemokine ligand 8)
- UACA (uveal autoantigen with coiled-coil domains and ankyrin repeats)
- TRIO (trio Rho guanine nucleotide exchange factor)
- FAM13A (family with sequence similarity 13 member A)
- GBE1 (1,4-alpha-glucan branching enzyme 1)
- RAI14 (retinoic acid induced 14)
- P4HB (prolyl 4-hydroxylase subunit beta)
- FNDC3B (fibronectin type III domain containing 3B)
- IGFBP3 (insulin like growth factor binding protein 3)
- CDH13 (cadherin 13)
- MYO10 (myosin X)
- COL6A1 (collagen type VI alpha 1 chain)
- BCAT1 (branched chain amino acid transaminase 1)
- APBB2 (amyloid beta precursor protein binding family B member 2)
- JARID2 (jumonji and AT-rich interaction domain containing 2)
- PGK1 (phosphoglycerate kinase 1)
- GRB10 (growth factor receptor bound protein 10)
- NGLY1 (N-glycanase 1)
- PDE10A (phosphodiesterase 10A)
- SPARC (secreted protein acidic and cysteine rich)
- KCNMA1 (potassium calcium-activated channel subfamily M alpha 1)
- COL5A1 (collagen type V alpha 1 chain)
- TENM2 (teneurin transmembrane protein 2)
- HSPA5 (heat shock protein family A (Hsp70) member 5)
- SBF2 (SET binding factor 2)
- RUNX1 (RUNX family transcription factor 1)
- TANC2 (tetratricopeptide repeat, ankyrin repeat and coiled-coil containing 2)
- USP34 (ubiquitin specific peptidase 34)
- COL6A2 (collagen type VI alpha 2 chain)
- ERO1A (endoplasmic reticulum oxidoreductase 1 alpha)
- FLNB (filamin B)
- COPA (coat protein complex I subunit alpha)
- ZMYND8 (zinc finger MYND-type containing 8)
- ANKRD28 (ankyrin repeat domain 28)
- CD109 (CD109 molecule)
- ADM (adrenomedullin)
- SETD5 (SET domain containing 5)
- AKT3 (AKT serine/threonine kinase 3)
- TMEM165 (transmembrane protein 165)
- AGAP1 (ArfGAP with GTPase domain, ankyrin repeat and PH domain 1)
- IGF2BP2 (insulin like growth factor 2 mRNA binding protein 2)
- BIRC6 (baculoviral IAP repeat containing 6)
- RBPJ (recombination signal binding protein for immunoglobulin kappa J region)
- PABPC1 (poly(A) binding protein cytoplasmic 1)
- MMP12 (matrix metallopeptidase 12)
- CANX (calnexin)
- PTK2 (protein tyrosine kinase 2)
- SEC31A (SEC31 homolog A, COPII component)
- RNF24 (ring finger protein 24)
- COL6A3 (collagen type VI alpha 3 chain)
- INSIG2 (insulin induced gene 2)
- ANKRD12 (ankyrin repeat domain 12)
- CALM1 (calmodulin 1)
- DST (dystonin)
- NF1 (neurofibromin 1)
- RBMS3 (RNA binding motif single stranded interacting protein 3)
- SEC24A (SEC24 homolog A, COPII component)
- UBA6 (ubiquitin like modifier activating enzyme 6)
- ANXA2 (annexin A2)
- RAB1A (RAB1A, member RAS oncogene family)
- HMGA2 (high mobility group AT-hook 2)
- CLMP (CXADR like cell adhesion molecule)
- CALU (calumenin)
- TTC3 (tetratricopeptide repeat domain 3)
- TMSB10 (thymosin beta 10)
- LIMCH1 (LIM and calponin homology domains 1)
- GLIS3 (GLIS family zinc finger 3)
- LOX (lysyl oxidase)
- MRPS6 (mitochondrial ribosomal protein S6)
- RNMT (RNA guanine-7 methyltransferase)
- PDIA3 (protein disulfide isomerase family A member 3)
- GOLGA4 (golgin A4)
- ESYT2 (extended synaptotagmin 2)
- GFPT1 (glutamine--fructose-6-phosphate transaminase 1)
- LIMS1 (LIM zinc finger domain containing 1)
- MORF4L2 (mortality factor 4 like 2)
- KDM2A (lysine demethylase 2A)
- ANKRD11 (ankyrin repeat domain 11)
- DIAPH2 (diaphanous related formin 2)
- KMT2C (lysine methyltransferase 2C)
- PAG1 (phosphoprotein membrane anchor with glycosphingolipid microdomains 1)
- TAS2R14 (taste 2 receptor member 14)
- IQGAP1 (IQ motif containing GTPase activating protein 1)
- ADARB1 (adenosine deaminase RNA specific B1)
- RASA3 (RAS p21 protein activator 3)
- ASH1L (ASH1 like histone lysine methyltransferase)
- MAML3 (mastermind like transcriptional coactivator 3)
- PTPN12 (protein tyrosine phosphatase non-receptor type 12)
- FMN1 (formin 1)
- LAMB3 (laminin subunit beta 3)
- MAP4 (microtubule associated protein 4)
- LMAN1 (lectin, mannose binding 1)
